# SOCS2-AS1-ASO_G0246985_AD_04-DEGs

Organism: Homo sapiens
Source: Enrichr library FANTOM6 lncRNA KD DEGs
Set type: genes differentially expressed after knockdown, knockout, mutation or overexpression of the named gene
Resource: https://fantom.gsc.riken.jp/6/

Down-regulated or lower (5):
LARGE1 INPP4A FBLIM1 SOCS2-AS1 HDAC1
